# AC-94-YX80_1uM

Organism: Homo sapiens
Source: Harmonizome dataset NIBR DRUG-seq U2OS MoA Box Gene Expression Profiles
Set type: drug perturbation
Association: gene-drug perturbation associations by differential expression of gene following drug perturbation
Measurement: gene expression by RNA-seq

Dose=1uM, Loratadine (Novartis, 3957)

Increased expression (3):
TIMM8B, MRS2, RPL36A-HNRNPH2

Decreased expression (2):
- NOC4L (nucleolar complex associated 4 homolog)
- SENP1 (SUMO specific peptidase 1)

Link: https://pubchem.ncbi.nlm.nih.gov/compound/3957
